Organism: Mus musculus
Source: Enrichr library Gene Perturbations from GEO
Set type: genes differentially expressed after knockdown, knockout, mutation or overexpression of the named gene
Resource: http://www.ncbi.nlm.nih.gov/geo/

Up-regulated or higher (238):
1700056E22Rik, 1700072H12Rik, 3010003L21Rik, 4632427E13Rik, 5031425E22Rik, AF357355, Aldh1a2, Amotl2, Apln, Arg1, Ascl2, Auts2, B130016D09Rik, B230325K18Rik, B330016D10Rik, BC031361, Bcl9l, Bmp8b, C030016D13Rik, Cacnb3, Cacng7, Cbx2, Ccn1, Ccn2, Ccnd2,
Cdh2, Ceacam9, Cecr2, Ch25h, Clip3, Cntfr, Crabp1, Crmp1, Csnk1e, Ctla2a, Ctxn1, D230041D01Rik, Dbn1, Dchs1, Ddit4, Des, Dusp1, E330027M22Rik, Edn1, Efna2, Efna4, Efs, Egr1, Eid2b, Eid3,
Elf3, Ephb2, Erf, Extl1, Fam43a, Fam53c, Fat4, Fblim1, Fbn2, Firre, Fjx1, Flnc, Foxc2, Foxd1, Foxf2, Fscn1, Fzd2, Fzd3, Gadd45b, Gata2, Gata3, Rgs16, Gjb3, Gli3, Gm10551,
Gm13033, Gm13375, Gm2897, Gm9, Gpc1, Grik5, H1f10, H1f2, H1f3, H2ac6, H2bc8, H3c15, H3c4, Hand1, Hk2, Hlx, Hmga2, Hoxa1, Hoxa5, Hoxb1, Ier2, Ier3, Ier5, Igdcc3, Igfbp3,
Irs1, Irx4, Jun, Jund, Kansl1, Kmt2a, Lce6a, Ldoc1, Lef1, Leng8, Lgr5, Lix1, Lncenc1, Ly6a, Ly6c1, Macroh2a2, Magef1, Malat1, Map1b, Mbd6, Meg3, Meox1, Mex3a, Mex3b, Mid1,
Mir17, Mir17hg, Mir18, Mir19b-1, Mir20a, Mir297b, Mir301b, Mir341, Mir505, Mir665, Mir717, Mir92-1, Mirlet7d, Msi1, Mtss2, Myh9, Myl4, Myl7, Ncor2, Ndrg1, Nedd4, Nepn, Nr2f1, Nr2f2, Nrarp,
Osgin1, Osr1, Pappa, Pcbp4, Pcgf2, Pdxp, Plau, Plet1, Plk2, Pnet-ps, Pom121, Pramel13, Prl2a1, Prl4a1, Prmt2ip, Prnd, Prr12, Prrx1, Prrx2, Prtg, Ptch1, Ptprs, Rcor2, Rere, Ret,
Rhox9, Rian, Rnf122, Rnf44, Rnu12, Rnu1b6, Rnu2-10, Rnu7, S1pr1, Samd4b, Satb1, Scarna13, Scarna17, Scarna8, Sema3a, Septin3, Sertad4b, Sfrp1, Sfrp2, Simc1, Six4, Slc16a3, Smad7, Snhg5, Snora23,
Snora28, Snora33, Snora44, Snora61, Snora62, Snora75, Snord104, Snord118, Snord16a, Snord3a, Snord3b4, Snord53, Snord55, Snord95, Sox11, Sox12, Sox4, Spred1, Sprr1a, Syna, Tagap1, Tbrg3, Tcf7, Tead2, Tfap2c,
Tmsb10, Tpbpa, Tra2a, Trp53i11, Utf1, Vamp2, Vash2, Vaultrc5, Vgll3, Xist, Zbtb39, Zfas1, Zfp998

Down-regulated or lower (362):
A1cf, Aadac, Aadat, Aass, Abcb11, Abcb1a, Abcb1b, Abhd18, Acad11, Acat1, Ace, Acnat1, Acss1, Add2, Adgre5, Adgrg6, Adh1, Aff2, AI317395, Akr1c12, Akr1c19, Alas2, Aldh4a1, Alg6, Angptl3,
Ank2, Aoc1l2, Ap5m1, Apoa4, Aqp8, Asah1, Asb17, Aspa, Atg4c, Atp8b1, AU021092, Auh, B3galnt1, B3galt5, Bbs7, BC021785, Bmper, Bpgm, Bst1, C1rl, C2, C9, Ca12, Ca13, Calcrl,
Camkmt, Cpb2, Cav1, Cavin2, Cd55, Cdo1, Cemip, Ces2b, Cfi, Chek2, Chrna5, Clca1, Cldn1, Cldn13, Clec14a, Clec1a, Clec2h, Clrn3, Clybl, Cmah, Cmbl, Col14a1, Col4a1, Col4a2, Creg1,
Crip1, Crot, Scp2, Ctse, Cyp11a1, Cpn1, Cyp17a1, Cyp2c23, Cyp2c67, Cyp2c68, Cyp2s1, Cyyr1, D3Ertd751e, D630045J12Rik, Ddx4, Depp1, Dhrs7, Dhrs9, Dmgdh, Dpp7, Eci3, Ehd3, Ehhadh, Ell2, Elovl2,
Enpep, Enpp3, Enpp5, Epb42, Ephx2, Exph5, F3, Fabp2, Fah, Fam110c, Fam13a, Fbxo15, Fcgr3, Fech, Fermt1, Fga, Fgf1, Fgg, Fmnl2, Fmo1, Fmo4, Focad, Fst, Fuca2, Galns,
Gc, Gbe1, Gcnt4, Ggta1, Gimap4, Gja5, Glp1r, Gltpd2, Glyat, Gmpr, Gpm6b, Gpr155, Grap2, Gsn, Gss, Gsta1, Gsta5, Guca2b, Gucy2c, Gys2, Haao, Hacd4, Hal, Hebp1, Hemgn,
Hexb, Hgd, Hibch, Hkdc1, Hpgd, Hpgds, Hs3st1, Hsd17b2, Hsd3b1, Hsd3b6, Ica1, Igfbp1, Igfbp7, Igsf1, Ikzf1, Inhca, Iqgap2, Islr2, Itga6, Itih2, Rbp2, Keg1, Kel, Kng1, Kng2,
Krt20, Krt7, Ky, Kynu, Lama1, Lamc1, Lgals8, Lipc, Lrrc39, Lrrc66, Ly96, Lypd8, Manba, Maob, Map2k6, Map3k5, Gckr, Mboat1, Mcoln3, Meltf, Mertk, Mgat4a, Mgst3, Mocos, Mogat1,
Mospd2, Mrc1, Mtm1, Mtmr1, Mvp, Myof, Naip7, Narf, Nid1, Nipal1, Nmrk1, Npr1, Nqo2, Nr1h4, Nr3c1, Nr3c2, Nr4a3, Nrcam, Nxpe2, Oit3, Otc, P4ha2, Padi2, Pcca, Pdcd4,
Pdxk, Pecr, Pepf, Pip5k1b, Pkhd1l1, Pklr, Pla1a, Plat, Plbd1, Plek2, Plg, Plgrkt, Plod1, Pls1, Plxnc1, Pm20d1, Ppargc1a, Prkaa2, Prl2c3, Prl7a1, Prlr, Proz, Psg22, Ptgfr, Ptgr2,
Ptk6, Pxmp4, Pygl, Rab30, Rasgef1a, Rdh12, Renbp, Rhag, Rhd, Ripply3, Rmdn2, Rnf144b, Rnh1, Rpp40, Rps6ka6, Rsad2, Sardh, Cd36, Scel, Sectm1a, Sel1l3, Serinc2, Serpina1c, Serpina1d, Serpinb1a,
Serpinb6a, Serpinb6c, Serpind1, Sgk2, Sh2d4a, Sh3yl1, Shpk, Shtn1, Siae, Slc14a1, Slc15a1, Slc16a12, Slc16a7, Slc17a5, Slc22a2, Slc22a6, Slc25a21, Slc26a1, Slc27a2, Slc34a2, Slc39a4, Slc40a1, Slc47a1, Slc51a, Slc5a1,
Slc5a4b, Slc60a2-ps2, Slc6a13, Slc6a15, Slc6a18, Slc6a2, Slc6a20b, Slc6a4, Slc9a3, Slco4c1, Spock1, Spp2, Spta1, Sptb, Sptlc3, Sqor, Srgn, St6galnac3, Stab2, Star, Stfa1, Stk26, Stxbp3-ps, Suox, Susd1,
Tango2, Tbc1d7, Tbc1d8b, Tc2n, Tdo2, Tff3, Tfpi, Tfrc, Thbd, Them7, Tlcd4, Tmem130, Tmem144, Tmem19, Tnfrsf14, Trim10, Trim15, Trpc5os, Tspan7, Ttc39a, Ttpa, Txndc16, Uap1l1, Ube2l6, Ugt1a10,
Ugt2b34, Ugt3a2, Urah, Vps33b, Vps45, Vps8, Vti1a, Wfdc1, Xlr, Zdhhc2, Zfp69, Zfp931

Gene set: Rnh1 KO mouse GSE48146 sample 3103
Study: GSE48146
